Organism: Mus musculus (genes given as human orthologs)
Source: ChEA3 benchmark signatures
Content: genes that go up after a single transcription factor is knocked out, knocked down or overexpressed (GEO study)

Genes (281):
ABCD1, ACOD1, ADAMTSL2, ADAP2, AHNAK, AHRR, ANKRD52, APOD, APOF, ARID3A, ARL2BP, ATP1A3, ATP1B1, ATP8B4, AUTS2, B3GALNT1, BCL11A, BCL3, BLNK, BLOC1S2, BTLA, C3AR1, CADM1, CADM3, CAMK1D,
CARMIL1, CCL1, CCL22, CCND1, CCR2, CCR6, CCR9, CD180, CD2, CD22, CD300LF, CD52, CD53, CD68, CD7, CD74, CD83, CDKN2C, CEACAM1, CFP, CHDH, CIITA, CLEC10A, CLEC1B, CMAHP,
CMPK2, CNTNAP1, COX6A2, CPA3, CSF1R, CSF2RB, CSF2RBP1, CTNNA1, CTNND2, CTSA, CTSG, CTSH, CTSS, CX3CR1, CXCL10, CXCR3, CYBB, CYRIA, CYSLTR1, DDX60, DHX58, DLK1, DPP4, DSE, DTX4,
DUSP22, ECM2, EEPD1, EFHD1, ELANE, ELDR, EVI2A, EVL, F13A1, FCER1G, FCGR2B, FGR, FPR2, GAS7, GPR183, GPR34, GRAMD2B, GRIA2, GRIA3, GRK3, GSN, HAVCR1, HCK, HELZ2, HES6,
HLX, HP, ID3, IFI44, IFIT1, IFIT3, IFNGR2, IGKJ1, IGSF6, IL10RA, IL13RA1, IL1B, IL31RA, IL4I1, IL6ST, INSYN2B, IRF4, IRF7, IRF8, IRF9, ITGA1, ITGAM, ITGAX, ITGB2, ITGB7,
JUN, KLF4, KLHL30, KLRD1, KLRK1, KMO, KYNU, LAD1, LBH, LGALS1, LGALS3, LHFPL6, LIFR, LILRB1, LMO4, LPL, LPXN, LRRTM2, LSP1, LY6D, LY86, LY9, LYNX1, MARCHF1, MARCHF9,
MARCKS, MARCO, MEIS3, MILR1, MPEG1, MPO, MREG, MS4A2, MSANTD1, MX1, MX2, MYCL, MYO1F, NAPSA, NET1, NFAM1, NFIL3, NIBAN3, NLRX1, NRP1, NXPE4, OAS2, OAS3, OLFM1, P2RX5,
P2RX7, P2RY12, P2RY13, P2RY6, PACSIN1, PADI2, PARVB, PID1, PLAC8, PLD4, PLEKHA1, PLEKHM3, PLTP, PLXNC1, PMAIP1, PPBP, PPFIA4, PPP1R16B, PRKCB, PRKCD, PRKCG, PROS1, PRR5, PRTN3, PTGER4,
PXDC1, PYHIN1, RAG1, RASGRP4, RASSF4, RGL1, RND3, ROGDI, RSAD2, RTN4RL1, RTP4, RUNX2, RXRG, S100A8, S1PR5, SCN3A, SCPEP1, SDC4, SELL, SEMA4B, SEMA6D, SERPINC1, SH3TC1, SIK1, SIRPA,
SLC15A3, SLC27A2, SLC29A3, SLC2A6, SLC35D3, SLC41A2, SLC46A3, SLC6A12, SLC6A4, SLPI, SORL1, SP100, SPIB, ST6GAL1, ST8SIA1, STAT1, STAT2, STK10, TBC1D1, TBC1D8, TCF7, TENT5A, TET2, TFRC, THEMIS2,
TIFAB, TIPE2, TLE3, TLR1, TLR7, TLR9, TMED3, TMEM163, TMEM229B, TMEM50B, TMEM51, TOR1AIP1, TPM2, TPM4, TRAF5, TRIM36, TSPAN2, TSPAN33, TTC23, TUBB2A, TULP4, TYROBP, UBE2L6, UNC93B1, UPB1,
USP18, XAF1, XCL1, ZBP1, ZEB2, ZFP36L1

Experiment: NFIX KD MOUSE GSE45492 CREEDSID GENE 2846 UP
